Set: BRD-K43620258_3,5-dichloro-2-hydroxy-N-(2-methoxy-5-phenylphenyl)benzenesulfonamide_LOVO_6.0_h_80.0_um
Species: Homo sapiens
Database: Harmonizome dataset LINCS L1000 CMAP Signatures of Differentially Expressed Genes for Small Molecules
Set type: small molecule perturbation
Association: gene-small molecule associations by differential expression of gene following small molecule perturbation
Measurement: gene expression by L1000 assay

Increased expression (129):
GLRX, EDEM1, JUND, CREM, SULF1, TIPARP, NTRK2, BTG2, PCK2, MARS1, TNFRSF21, TSC22D3, H1-0, PDE4B, HSPA1A, RIOK3, DOCK4, UFM1, EPAS1, SLC7A11, KRT7, MBNL2, CHI3L1, IER3, CA2,
ARHGEF2, IGHD, ASNS, MAFF, EIF5A, TBX3, HMGCS1, S100P, CD9, SLC27A6, MAP1LC3B, NCF4, KRT14, LTBP2, CA1, MANF, MSMO1, NR4A3, SLC2A3, SEMA6A, CHAC1, ZNF91, PTGS2, RCBTB2, PLPP3,
IFRD1, SLC38A2, MIR22HG, 1060P11.3, HMOX1, HERPUD1, PHLDA1, MT1G, IGHM, COL1A2, VEGFA, SEC24D, CXCL8, LPAR6, MFAP5, ISG20, FHL2, DUSP4, LTF, FBXO11, TRPS1, VNN1, NDEL1, NRCAM, ATF4,
HSPA13, MAOB, DNAJB9, PDGFRA, MPO, MAP1B, KRT19, GADD45A, ACAA1, ASPH, CTH, GFPT1, PXDN, ZFPM2, ATF3, WIPI1, FGFR2, VTCN1, SCGB1D2, XBP1, CYTIP, DCN, BTG1, NFIL3, GARS1,
KRT23, DKK3, GATA6, YPEL5, PKP2, ARMCX2, CCND2, ARFGAP3, DDIT4, SCGB2A2, HSPA6, NANS, LDLR, ARMCX3, KLF5, GABRP, NUPR1, KDELR3, FOSL2, JUN, FKBP14, CEMIP, DDIT3, AZGP1, TMPRSS3,
PPP1R15A, CD55, MME, LGALS1

Decreased expression (88):
AHNAK2, APOD, AQP3, ARSL, ATP1A1, ATP1B1, B3GNT1, BAZ1A, BEX3, BIRC5, BUD23, CAST, CCNA2, CEACAM5, CTSH, CTSL, CXCL14, DCK, EIF4B, EMP2, ENPP2, ERBB2, ERBB3, EXOSC4, FASTKD5,
FGB, FUS, GALNT11, GCH1, GLB1L2, GNAS, GPNMB, GUCY1A1, HDAC1, HLA-C, HOXA10, HSD17B10, HSD17B11, HSPA8, ICMT, JADE2, JAG2, KANK2, KIF20A, LAPTM4B, LBR, LEPR, LIG1, LY75, MAP3K4,
METRN, MGST2, MLEC, MYC, MYCBP, NIPSNAP1, NUP210, NUP62, P4HTM, PEBP1, PLK1, POLE2, PTDSS1, RPA1, RPL31, RRP1B, SCAMP1, SELENOP, SLC39A8, SORL1, SPINK1, SPINK2, STMN1, TACC3, TCTN1,
TMEM109, TMEM50A, TMF1, TMPO, TMX1, TNFSF10, TRIM14, TUBB, TUSC3, UBE3C, UBL3, USP7, VOPP1
